Organism: Homo sapiens
Source: Harmonizome dataset NIBR DRUG-seq U2OS MoA Box Gene Expression Profiles
Set type: drug perturbation
Association: gene-drug perturbation associations by differential expression of gene following drug perturbation
Measurement: gene expression by RNA-seq

Increased expression (7):
MYL6, TPSG1, UBE2C, SERP1, RPL32, KRT18, ZMPSTE24

Gene list: BE-49-AQ65_0.1uM
Dose=0.1uM, Cgp-37849, NMDA Antagonists;Glutamate Ionotropic Antagonists targeting GRIN1, GRIN2A, GRIN2B, GRIN2C, GRIN2D (Novartis, 5950212)
Link: https://pubchem.ncbi.nlm.nih.gov/compound/5950212
